Sildenafil_MIA PaCa-2
Homo sapiens, Harmonizome dataset Tahoe Therapeutics Tahoe 100M Perturbation Atlas

Sildenafil perturbation in MIA PaCa-2 cell line (Tahoe Therapeutics)

Set type: drug perturbation
Association: gene-drug perturbation associations by differential expression of gene following drug perturbation
Measurement: gene expression by RNA-seq

Increased expression (100):
- DST (dystonin)
- TP63 (tumor protein p63)
- IMMP2L (inner mitochondrial membrane peptidase subunit 2)
- NFAT5 (nuclear factor of activated T cells 5)
- CD44 (CD44 molecule (IN blood group))
- SEMA3A (semaphorin 3A)
- GBE1 (1,4-alpha-glucan branching enzyme 1)
- FMNL2 (formin like 2)
- DLG1 (discs large MAGUK scaffold protein 1)
- ZDHHC14 (zDHHC palmitoyltransferase 14)
- PSD3 (pleckstrin and Sec7 domain containing 3)
- SRGAP1 (SLIT-ROBO Rho GTPase activating protein 1)
- EFNA5 (ephrin A5)
- EHBP1 (EH domain binding protein 1)
- CADM2 (cell adhesion molecule 2)
- SEMA3C (semaphorin 3C)
- TSC22D1 (TSC22 domain family member 1)
- TNS3 (tensin 3)
- DPYD (dihydropyrimidine dehydrogenase)
- TRIO (trio Rho guanine nucleotide exchange factor)
- EPHA4 (EPH receptor A4)
- GPRC5A (G protein-coupled receptor class C group 5 member A)
- RASSF8 (Ras association domain family member 8)
- RUNX1 (RUNX family transcription factor 1)
- IL1RAPL1 (interleukin 1 receptor accessory protein like 1)
- CFAP299 (cilia and flagella associated protein 299)
- RAD51B (RAD51 paralog B)
- CMIP (c-Maf inducing protein)
- DNER (delta/notch like EGF repeat containing)
- EXOC4 (exocyst complex component 4)
- MACF1 (microtubule actin crosslinking factor 1)
- APP (amyloid beta precursor protein)
- PDE10A (phosphodiesterase 10A)
- ZC3HAV1 (zinc finger CCCH-type containing, antiviral 1)
- HDAC9 (histone deacetylase 9)
- AGAP1 (ArfGAP with GTPase domain, ankyrin repeat and PH domain 1)
- TANC2 (tetratricopeptide repeat, ankyrin repeat and coiled-coil containing 2)
- LPP (LIM domain containing preferred translocation partner in lipoma)
- PTK2 (protein tyrosine kinase 2)
- RNF213 (ring finger protein 213)
- GNPDA1 (glucosamine-6-phosphate deaminase 1)
- PTPRF (protein tyrosine phosphatase receptor type F)
- BCAR3 (BCAR3 adaptor protein, NSP family member)
- KCNMA1 (potassium calcium-activated channel subfamily M alpha 1)
- DENND1A (DENN domain containing 1A)
- MBNL2 (muscleblind like splicing regulator 2)
- ERRFI1 (ERBB receptor feedback inhibitor 1)
- CSMD3 (CUB and Sushi multiple domains 3)
- EIF2AK2 (eukaryotic translation initiation factor 2 alpha kinase 2)
- TTC28 (tetratricopeptide repeat domain 28)
- RIGI (RNA sensor RIG-I)
- FNIP1 (folliculin interacting protein 1)
- MTCL1 (microtubule crosslinking factor 1)
- EIF4G1 (eukaryotic translation initiation factor 4 gamma 1)
- PLK2 (polo like kinase 2)
- SMURF2 (SMAD specific E3 ubiquitin protein ligase 2)
- UAP1 (UDP-N-acetylglucosamine pyrophosphorylase 1)
- DOCK11 (dedicator of cytokinesis 11)
- FAF1 (Fas associated factor 1)
- SP100 (SP100 nuclear body protein)
- MYOF (myoferlin)
- YEATS2 (YEATS domain containing 2)
- PRELID2 (PRELI domain containing 2)
- ERC1 (ELKS/RAB6-interacting/CAST family member 1)
- CRIM1 (cysteine rich transmembrane BMP regulator 1)
- HNRNPU (heterogeneous nuclear ribonucleoprotein U)
- EGFR (epidermal growth factor receptor)
- RASAL2 (RAS protein activator like 2)
- NPM1 (nucleophosmin 1)
- SMG1 (SMG1 nonsense mediated mRNA decay associated PI3K related kinase)
- COL5A2 (collagen type V alpha 2 chain)
- DDX60L (DExD/H-box 60 like)
- ENO2 (enolase 2)
- ZCCHC7 (zinc finger CCHC-type containing 7)
- PATJ (PATJ crumbs cell polarity complex component)
- SMYD3 (SET and MYND domain containing 3)
- ESYT2 (extended synaptotagmin 2)
- DOCK1 (dedicator of cytokinesis 1)
- KDM4C (lysine demethylase 4C)
- MBD5 (methyl-CpG binding domain protein 5)
- DNAJC5 (DnaJ heat shock protein family (Hsp40) member C5)
- CLIP2 (CAP-Gly domain containing linker protein 2)
- TTC3 (tetratricopeptide repeat domain 3)
- IFIT2 (interferon induced protein with tetratricopeptide repeats 2)
- AEBP2 (AE binding protein 2)
- CUX1 (cut like homeobox 1)
- WDR27 (WD repeat domain 27)
- LYST (lysosomal trafficking regulator)
- SUPT3H (SPT3 homolog, SAGA and STAGA complex component)
- INPP4B (inositol polyphosphate-4-phosphatase type II B)
- PDGFC (platelet derived growth factor C)
- ANKIB1 (ankyrin repeat and IBR domain containing 1)
- CDK6 (cyclin dependent kinase 6)
- SRSF1 (serine and arginine rich splicing factor 1)
- NAV2 (neuron navigator 2)
- SRSF11 (serine and arginine rich splicing factor 11)
- ADARB1 (adenosine deaminase RNA specific B1)
- HIVEP3 (HIVEP zinc finger 3)
- SDK1 (sidekick cell adhesion molecule 1)
- HERC4 (HECT and RLD domain containing E3 ubiquitin protein ligase 4)

Decreased expression (100):
- GAPDH (glyceraldehyde-3-phosphate dehydrogenase)
- VIM (vimentin)
- MT2A (metallothionein 2A)
- HSPA5 (heat shock protein family A (Hsp70) member 5)
- TMSB10 (thymosin beta 10)
- LOC112694756 (uncharaterized LOC112694756)
- ACTG1 (actin gamma 1)
- HSP90B1 (heat shock protein 90 beta family member 1)
- TXNRD1 (thioredoxin reductase 1)
- TMSB4X (thymosin beta 4 X-linked)
- RPL35A (ribosomal protein L35a)
- MT1E (metallothionein 1E)
- EIF1 (eukaryotic translation initiation factor 1)
- TPT1 (tumor protein, translationally-controlled 1)
- TM4SF1 (transmembrane 4 L six family member 1)
- ERO1A (endoplasmic reticulum oxidoreductase 1 alpha)
- RPL23 (ribosomal protein L23)
- FTL (ferritin light chain)
- RPS8 (ribosomal protein S8)
- MT1X (metallothionein 1X)
- TMEM41B (transmembrane protein 41B)
- EGR1 (early growth response 1)
- KLF6 (KLF transcription factor 6)
- SPAG9 (sperm associated antigen 9)
- MAP1LC3B (microtubule associated protein 1 light chain 3 beta)
- RTN4 (reticulon 4)
- RPLP0 (ribosomal protein lateral stalk subunit P0)
- RPLP1 (ribosomal protein lateral stalk subunit P1)
- S100A6 (S100 calcium binding protein A6)
- RPL26 (ribosomal protein L26)
- RPS4X (ribosomal protein S4 X-linked)
- RACK1 (receptor for activated C kinase 1)
- SRGN (serglycin)
- TNFRSF6B (TNF receptor superfamily member 6b)
- GARS1 (glycyl-tRNA synthetase 1)
- EMP1 (epithelial membrane protein 1)
- TNFRSF10D (TNF receptor superfamily member 10d)
- EEF2 (eukaryotic translation elongation factor 2)
- RPS24 (ribosomal protein S24)
- UBC (ubiquitin C)
- RPL5 (ribosomal protein L5)
- ITGB1 (integrin subunit beta 1)
- RPL12 (ribosomal protein L12)
- WDR45B (WD repeat domain 45B)
- SPRY4 (sprouty RTK signaling antagonist 4)
- RPL17-C18orf32 (RPL17-C18orf32 readthrough)
- YBX1 (Y-box binding protein 1)
- LDHA (lactate dehydrogenase A)
- PTMA (prothymosin alpha)
- HMGA1 (high mobility group AT-hook 1)
- PTP4A2 (protein tyrosine phosphatase 4A2)
- RPL34 (ribosomal protein L34)
- POLR2A (RNA polymerase II subunit A)
- KMT2E (lysine methyltransferase 2E (inactive))
- GNAS (GNAS complex locus)
- ARF1 (ARF GTPase 1)
- S100A10 (S100 calcium binding protein A10)
- DNTTIP1 (deoxynucleotidyltransferase terminal interacting protein 1)
- TNPO1 (transportin 1)
- KPNA4 (karyopherin subunit alpha 4)
- GPAT3 (glycerol-3-phosphate acyltransferase 3)
- ARL6IP1 (ARL6 interacting reticulophagy regulator 1)
- RPS20 (ribosomal protein S20)
- SERPINA3 (serpin family A member 3)
- AP2B1 (adaptor related protein complex 2 subunit beta 1)
- POTEF (POTE ankyrin domain family member F)
- RPS2 (ribosomal protein S2)
- WSB1 (WD repeat and SOCS box containing 1)
- RPL28 (ribosomal protein L28)
- PYGB (glycogen phosphorylase B)
- PJA2 (praja ring finger ubiquitin ligase 2)
- OLA1 (Obg like ATPase 1)
- ERCC1 (ERCC excision repair 1, endonuclease non-catalytic subunit)
- KDM3A (lysine demethylase 3A)
- PAIP2 (poly(A) binding protein interacting protein 2)
- PNRC1 (proline rich nuclear receptor coactivator 1)
- SPRED2 (sprouty related EVH1 domain containing 2)
- ADAM17 (ADAM metallopeptidase domain 17)
- RPS27A (ribosomal protein S27a)
- RPL8 (ribosomal protein L8)
- IFNGR2 (interferon gamma receptor 2)
- HIF1A (hypoxia inducible factor 1 subunit alpha)
- RPS6 (ribosomal protein S6)
- YWHAZ (tyrosine 3-monooxygenase/tryptophan 5-monooxygenase activation protein zeta)
- RPS19 (ribosomal protein S19)
- ETNK1 (ethanolamine kinase 1)
- PPP2CA (protein phosphatase 2 catalytic subunit alpha)
- RPL32 (ribosomal protein L32)
- NUP58 (nucleoporin 58)
- SMC4 (structural maintenance of chromosomes 4)
- JUN (Jun proto-oncogene, AP-1 transcription factor subunit)
- LGALS1 (galectin 1)
- MARCHF6 (membrane associated ring-CH-type finger 6)
- RPS28 (ribosomal protein S28)
- RPS6KA3 (ribosomal protein S6 kinase A3)
- YBX3 (Y-box binding protein 3)
- KHDRBS1 (KH RNA binding domain containing, signal transduction associated 1)
- RPL35 (ribosomal protein L35)
- RPL9 (ribosomal protein L9)
- RPL18 (ribosomal protein L18)
